Organism: Mus musculus
Source: Enrichr library RNAseq Automatic GEO Signatures Mouse
Set type: genes differentially expressed between conditions of a GEO RNA-seq study

Up-regulated or higher (250):
Sting1, Apoe, Ptpn9, Galk2, Anxa6, Nek6, Slc45a3, Cry2, Tnni3, S1pr4, Runx1, Cyfip2, Tjp1, Ptgr3, Pkm, Tmsb4x, Egln3, Plac8, Ccng2, Bcl2l1, Vps13c, Kcnj5, Hecw1, Sapcd1, Hmox1,
P2rx1, Orai2, Padi3, Ccdc141, Tnnt1, Sec11c, Serpinb6a, Mpnd, Myadm, Il4ra, Ncoa1, Aldoa, Myo5a, Ampd2, Anxa2, Pfkp, Sla, Rsu1, Coro2a, Arl4d, Maged1, Rragd, Maged2, Pgam1, Syde2,
Esf1, Capg, Tbcel, Tgm1, Ablim1, Cpne3, Nupr1, Lgr4, Cdk19, Itgb3, Nckap1l, 2810025M15Rik, Xpo7, Vat1, Ddc, Mindy1, Cgnl1, Ap1s3, Ifi30, Sft2d2, Tnrc18, Prdx1, Lgals1, Dcbld2, Vav1,
Stard9, Itga2b, Gask1b, Peg10, Ugdh, Tpm4, Cbfb, Treml2, Gvin4, Appl1, Scpep1, Sfmbt2, Gm6863, Sptan1, Rnf114, Itgb2, Ncoa3, Tln2, Map3k3, Map4k4, Phf21a, Zfp319, Limd2, Tnfaip8, Rassf4,
Rogdi, Ncoa4, Msrb3, Cep55, Scd1, Itgav, Nagk, Phf13, Irag2, Glipr2, Bmpr1a, Vwa7, Mical1, Hbb-y, Pros1, Gnaq, Cited2, Gm2a, Lyz2, Pvr, Rnd2, Bpgm, Snap23, Rgs18, Cers5,
Gm15459, Septin1, Ero1a, Spi1, Hadh, Ndst1, Alox5, Rassf3, 2410004B18Rik, Ccdc186, Lcp1, Tigar, Plin2, Emb, Chd3, Iqgap1, Mob3a, Esco2, Mef2c, Ddah2, Bdh1, Dlc1, Septin6, Pik3cd, Slc35c1,
Bnip3, Slain2, Hbb-bh1, Socs2, Sord, Arhgdib, Prkcq, Septin10, Pfkfb3, S100a10, Rnf181, Anxa5, Usp28, Plekhg3, Pgk1, Shmt1, Atp2a3, Gfi1b, Mpzl2, Cpd, Pf4, Ccdc88b, Trf, Bambi, B4galt5,
Tmod3, I830077J02Rik, Rcsd1, Niban1, Add3, Csf2rb2, Arhgap30, Rbms1, Tbc1d22b, Eps8, Trib3, Lyn, Rhoh, Csf2rb, Nav1, Plek, Nid1, Tulp2, Plxnc1, S1pr1, Gng2, Lgmn, Arpc1b, Gm8113, Gna14,
Ppp1r18, Laptm5, Sir2l1, Sptbn1, Gab2, Myo1g, Slfn9, Cdc42bpb, Kcne3, Vim, Arhgap15, Eml4, Il10ra, Nherf1, Coro1a, Ano10, Dusp3, Klhl5, Elmo1, Rgs19, Sash3, Ints6l, Dock2, Septin9, Gfpt1,
Osbpl5, Rnf130, Racgap1, Cd34, Hmga2, Prkci, Nbeal2, Arhgef3, Diaph1, Stc2, Ncf2, Rpp25, Card6, Acvr1b, Tnfrsf13b, Selenbp1, Klf6, Mpzl1, Ptpn13, Cd59a, Appl2, Cdkn1a, Tpm3, Plekha2, Hba-x

Down-regulated or lower (250):
2310022B05Rik, Abca3, Abcb4, Abcf1, Abcg4, Acp5, Acsl1, Acsl6, Actn4, Adissp, Alad, Alas2, Aldh2, Ampd3, Anapc7, Ankrd13b, Ap1b1, Ap2a1, Ap2a2, Apeh, Apol8, App, Aqp1, Arhgdig, Armc9,
Arrb1, Asb6, Bop1, Brpf3, Btg2, Btnl10, Btrc, Bysl, C1qtnf12, Ca2, Cabin1, Cactin, Cad, Calm3, Ccdc124, Ccne1, Cd82, Cdc20, Cdc42ep3, Cep250, Chtf18, Cldn13, Clstn1, Cluh, Cnn3,
Comt, Cracd, Crip2, Cxxc1, Cyb5r3, Cyc1, Cyth3, Ddx39b, Ddx51, Cit, Dhrs11, Dnajc11, Dop1b, E2f4, Eef2k, Eftud2, Egln2, Ehbp1l1, Ehd1, Eif2b4, Eif3b, Eif3f, Eif4g1, Endod1, Engase,
Epb42, Epdr1, Epn1, Erp29, Ewsr1, Exosc4, Fads3, Fam53b, Fbxo10, Fgfrl1, Fhdc1, Fkbp4, Fpgs, Gcn1, Gfap, Gjb2, Gne, Gorasp1, Gps1, Gpx4, Grina, Grwd1, Gypc, Hbb-bs, Hbb-bt,
Hebp1, Hemgn, Hmbs, Homer2, Hras, Ifngr1, Ift140, Il1rl1, Ints1, Isyna1, Josd2, Kat2a, Kcnn4, Kdm2b, Lfng, Lmna, Lrrc47, MARC2, Marchf8, Maz, Mcm2, Mcm3, Mcm5, Mcm7, Mgll,
Minpp1, Mrap, Mtfp1, Mthfd1, Myo18a, Nags, Natd1, Ncln, Ncor2, Noc4l, Nol6, Npm3, Cnp, Nt5c2, Nt5dc2, Nudt19, Nxpe2, Pabpc4, Pacs1, Pacsin2, Pdia2, Pelo, Pfkm, Piezo1, Pigq,
Pik3r2, Pitpnm2, Pnpla7, Pola2, Pold1, Pold2, Polr1b, Polr3h, Prkag1, Prkcsh, Prnp, Psd, Psmd9, Ptdss2, Ptges2, Ptov1, Puf60, Pus1, Pwp2, Tns1, Rab43, Ranbp10, Rangap1, Rcn1, Rcc1,
Rcor1, Recql4, Rgs12, Rhd, Rnaseh2c, Rpia, Rps2-ps10, Rrp12, Ruvbl2, Sack1g, Sart1, Septin4, Sf3a1, Sh2d4a, Sidt2, Slc11a2, Slc14a1, Slc25a38, Slc26a1, Slc39a7, Slc4a1, Slc66a2, Smox, Smyd2, Sox6,
Sphk1, Spire1, Sppl2b, Sri, Ssh1, Stard10, Steap3, Stom, Tada3, Tarbp1, Tatdn2, Tbccd1, Tfip11, Tgm2, Thop1, Timeless, Tkt, Tmc6, Tmcc2, Tmem120b, Tmem131l, Tmem214, Tnk2, Tomm40, Tpcn1,
Trim10, Trim28, Trmt61a, Tspan33, Ttc7, Ttll12, Tufm, Txn2, Txnrd2, Tysnd1, U2af2, Ubac1, Ube2v1, Ubtf, Urod, Uros, Usp10, Vac14, Wdr18, Wdr4, Wdr6, Wdr81, Xab2, Zc3h18, Zfp362

Gene set: Rcor1 Cd71 Ter119 Erythroid GSE50708 1
Study: GSE50708
